Gene set: LJP009 PC3 24H-BI-2536-10
Species: Homo sapiens
Database: Enrichr library LINCS L1000 Chem Pert
Set type: genes differentially expressed after treatment with a drug or compound
Resource: https://clue.io/

Up-regulated or higher (193):
QPCT, AREG, DNAJC12, SPINK1, GULP1, KCNJ2, RARRES1, TBC1D9, C5, KRT19, SLC67A1, G6PD, AKR1C2, SAT1, GRAMD1C, MANSC1, ITGA10, ELF3, OLFM4, PERP, JMJD1C, CST1, MLPH, ACSL3, TSPAN8,
GAS1, SFTPC, CCN2, CTSD, SFTPB, AKR1C3, SFTPA2, ISG20, TCN1, PTN, ZSWIM8, GDF15, FADS1, EHD3, FOXO4, RAB5B, GOLGB1, CSGALNACT1, MAGED1, SULT1A1, KLF5, IDI1, ORAI3, AKR1C1, ANXA9,
SLC19A2, MAGED2, ZNF274, SPATA20, CYP51A1, FBN2, CEACAM6, MET, FASN, ZKSCAN1, SCD, MINDY1, GLRX, NSDHL, P4HTM, BEX1, TFPI, IDS, LGR4, DACH1, DST, NEU1, PEG10, TIPARP, CRYBG1,
CHI3L1, MUC5B, ABCC3, KYNU, SCNN1A, ASAH1, SLC7A11, EFNA1, HPGD, ETV1, S100A8, HMGCR, SLC15A2, ITGBL1, FDPS, ALCAM, GPX2, CD52, TPP1, MSMO1, LAMB1, PSD3, PRSS8, HMGCS1, GREM1,
APOD, CLGN, BHLHE40, SQLE, CDKN1B, HMGCS2, LSS, IGF2BP3, USP6NL, LPIN1, GCNT3, RABAC1, PGD, LXN, DHCR7, SERPINA1, CCPG1, FDFT1, SHTN1, DHCR24, NPC1, DYNLT3, ST6GAL1, TM7SF2, PDLIM5,
INSIG1, ATP9A, POU2AF1, FGG, ERBB2, SLC1A1, S100P, PILRB, PPL, WIPI1, TFF1, ERG28, SELENOP, CFB, GPNMB, KRT18, HSD17B11, MAGEA3, OBSL1, DUSP4, SPARC, BCAS1, LAMP2, RNF128, MMP1,
GRWD1, GNAI1, CYP4B1, SC5D, PLCG2, CPD, TPD52, C2CD2, GRN, PDZK1, TARP, NUPR1, PDE4DIP, BLNK, C1RL, ANXA4, SLC6A14, STK39, HOOK2, SUB1, AGR2, SREBF2, IDUA, ASPH, MUC1,
BHLHE41, DLK1, CPA3, SEL1L3, LGALS4, CEACAM5, FAM50A, MAP7, MYO6, PLS1, LAMA3, TM4SF1, MYO1D, H1-0, LDLR, PLEKHB1, SQSTM1, SLPI

Down-regulated or lower (122):
- DSCC1 (DNA replication and sister chromatid cohesion 1)
- CDK1 (cyclin dependent kinase 1)
- PCNA (proliferating cell nuclear antigen)
- CACYBP (calcyclin binding protein)
- HERC5 (HECT and RLD domain containing E3 ubiquitin protein ligase 5)
- EFHD1 (EF-hand domain family member D1)
- POLA2 (DNA polymerase alpha 2, accessory subunit)
- MCM3 (minichromosome maintenance complex component 3)
- G0S2 (G0/G1 switch 2)
- CLEC2B (C-type lectin domain family 2 member B)
- GINS2 (GINS complex subunit 2)
- DEGS1 (delta 4-desaturase, sphingolipid 1)
- CHEK1 (checkpoint kinase 1)
- MRPS12 (mitochondrial ribosomal protein S12)
- NUSAP1 (nucleolar and spindle associated protein 1)
- SHCBP1 (SHC binding and spindle associated 1)
- MCM10 (minichromosome maintenance 10 replication initiation factor)
- TIPIN (TIMELESS interacting protein)
- SERPINB2 (serpin family B member 2)
- NCAPG2 (non-SMC condensin II complex subunit G2)
- RRS1 (regulator of ribosome synthesis 1)
- FOSL1 (FOS like 1, AP-1 transcription factor subunit)
- CAVIN1 (caveolae associated protein 1)
- ALDH1A3 (aldehyde dehydrogenase 1 family member A3)
- DTL (denticleless E3 ubiquitin protein ligase adapter)
- HELLS (helicase, lymphoid specific)
- NCAPG (non-SMC condensin I complex subunit G)
- COL15A1 (collagen type XV alpha 1 chain)
- IGFBP5 (insulin like growth factor binding protein 5)
- MCM4 (minichromosome maintenance complex component 4)
- CENPF (centromere protein F)
- IGF1 (insulin like growth factor 1)
- RAD54B (RAD54 homolog B)
- LOC100505650
- CNN3 (calponin 3)
- BIRC5 (baculoviral IAP repeat containing 5)
- TPX2 (TPX2 microtubule nucleation factor)
- SDC2 (syndecan 2)
- TUBB (tubulin beta class I)
- ATP1B1 (ATPase Na+/K+ transporting subunit beta 1)
- RASIP1 (Ras interacting protein 1)
- MYBL2 (MYB proto-oncogene like 2)
- ITM2A (integral membrane protein 2A)
- SPC25 (SPC25 component of NDC80 kinetochore complex)
- IGFBP4 (insulin like growth factor binding protein 4)
- CDC45 (cell division cycle 45)
- GAL (galanin and GMAP prepropeptide)
- CDC42 (cell division cycle 42)
- YKT6 (YKT6 vesicular SNARE protein)
- RNF138 (ring finger protein 138)
- RAD51 (RAD51 recombinase)
- MELK (maternal embryonic leucine zipper kinase)
- TYMS (thymidylate synthetase)
- IGFBP3 (insulin like growth factor binding protein 3)
- CDCA3 (cell division cycle associated 3)
- SUV39H1 (SUV39H1 histone lysine methyltransferase)
- RRM2 (ribonucleotide reductase regulatory subunit M2)
- ZWINT (ZW10 interacting kinetochore protein)
- CDC20 (cell division cycle 20)
- RBP1 (retinol binding protein 1)
- NDC80 (NDC80 kinetochore complex component)
- NOL11 (nucleolar protein 11)
- MRPS2 (mitochondrial ribosomal protein S2)
- MYBL1 (MYB proto-oncogene like 1)
- GINS1 (GINS complex subunit 1)
- RFC3 (replication factor C subunit 3)
- UBE2C (ubiquitin conjugating enzyme E2 C)
- DLGAP5 (DLG associated protein 5)
- MPO (myeloperoxidase)
- EFEMP1 (EGF-like fibulin extracellular matrix protein 1)
- TAGLN (transgelin)
- RAD51AP1 (RAD51 associated protein 1)
- EIF5A (eukaryotic translation initiation factor 5A)
- CTNNAL1 (catenin alpha like 1)
- MAPKAPK3 (MAPK activated protein kinase 3)
- KIF20A (kinesin family member 20A)
- EZH2 (enhancer of zeste 2 polycomb repressive complex 2 subunit)
- SMAD3 (SMAD family member 3)
- SNAI2 (snail family transcriptional repressor 2)
- LPL (lipoprotein lipase)
- STMN1 (stathmin 1)
- MICAL2 (microtubule associated monooxygenase, calponin and LIM domain containing 2)
- SMURF2 (SMAD specific E3 ubiquitin protein ligase 2)
- TGFBI (transforming growth factor beta induced)
- ZMYM2 (zinc finger MYM-type containing 2)
- SNRPB (small nuclear ribonucleoprotein polypeptides B and B1)
- TRIP13 (thyroid hormone receptor interactor 13)
- CSE1L (chromosome segregation 1 like)
- PCLAF (PCNA clamp associated factor)
- ALDH1A2 (aldehyde dehydrogenase 1 family member A2)
- ME2 (malic enzyme 2)
- MAD2L1 (mitotic arrest deficient 2 like 1)
- SRM (spermidine synthase)
- DUT (deoxyuridine triphosphatase)
- PBK (PDZ binding kinase)
- CHORDC1 (cysteine and histidine rich domain containing 1)
- CCNA2 (cyclin A2)
- PLN (phospholamban)
- CALD1 (caldesmon 1)
- TTK (TTK protein kinase)
- RANBP1 (RAN binding protein 1)
- POLE2 (DNA polymerase epsilon 2, accessory subunit)
- BUB1 (BUB1 mitotic checkpoint serine/threonine kinase)
- CENPU (centromere protein U)
- MAOB (monoamine oxidase B)
- CCND2 (cyclin D2)
- NVL (nuclear VCP like)
- LMNB1 (lamin B1)
- PAICS (phosphoribosylaminoimidazole carboxylase and phosphoribosylaminoimidazolesuccinocarboxamide synthase)
- MCM6 (minichromosome maintenance complex component 6)
- CD36 (CD36 molecule (CD36 blood group))
- PLK1 (polo like kinase 1)
- IGF1R (insulin like growth factor 1 receptor)
- CAV1 (caveolin 1)
- MAL (mal, T cell differentiation protein (MAL blood group))
- CDC25A (cell division cycle 25A)
- H2AX (H2A.X variant histone)
- FANCI (FA complementation group I)
- CDC6 (cell division cycle 6)
- TOP2A (DNA topoisomerase II alpha)
- ATAD2 (ATPase family AAA domain containing 2)
- MT1M (metallothionein 1M)
